Organism: Mus musculus
Source: Enrichr library RNAseq Automatic GEO Signatures Mouse
Set type: genes differentially expressed between conditions of a GEO RNA-seq study

Up-regulated or higher (250):
Plpp6, Or13a26, Slc12a8, Slc7a8, Phlda1, Kctd1, Slc14a2, Foxq1, Srpra, Stk4, Insig1, Fbxl14, Fam53b, Chpf, Irak1, Syn2, Arhgef3, Aldh3b2, Slc35e1, Slc45a1, Gdf5, Prom2, Lrrn1, Ca6, Aldh18a1,
Chchd10, Krt7, Sik3, Rassf3, Srm, Olfm1, Gfpt1, Nsf, Med9, Zfp423, Myo6, Wdfy3, Trim8, Nudt4, Scn4b, Chp1, Tmem64, Kcnn4, Mmp15, Slc25a12, Nwd1, Itgb4, Ca12, Susd6, Mapk4,
Wbp1l, Kif1c, Vps53, Tollip, Ugt1a7c, Robo2, Rbp2, Tmem248, Rab22a, Cluh, Evpl, Eps8l2, Osr2, Rab3b, Sgpp2, Olfml2a, Pptc7, Ppp2r2c, Pgrmc2, Cyp1a1, Tspan7, Barx2, Dhcr24, Snx25, Lamb3,
Acsl1, Pcdha1, Tuba4a, Crybg3, Unc5a, Prr15, Plppr1, Pabpc1, Gcnt3, Pdzd2, Ndrg3, Lyst, Cyb5r3, Ubl3, Degs1, Slc8a1, Sparcl1, Or55b10, Or13p8, Gpat3, Scn3b, Ccdc3, Col23a1, Fam163b, Tmem102,
D430041D05Rik, Pfkl, Serinc2, Cobl, Slc38a12, Or10h28, Limch1, Trp63, Sesn3, Rbm42, Lyve1, Ptpn11, Igfbp3, Epb41l1, Epb41l3, Eno1, Prkar2a, Nfe2l1, Iqgap2, Surf4, Pip4k2c, Or1x2, Mbd2, Ubqln1, Bcl7b,
Chst4, Pkp4, Enox1, Sf3b4, Egf, Rab11fip1, Krt19, Nacc2, Chrm3, Aldh7a1, Nfkbib, Sv2b, Cdk5r2, Mpzl2, Kcns3, F5, Gclm, Spred2, AI661453, Sv2c, Perp, Taar9, Tspyl1, Krt17, Pmepa1,
Aldoc, Eif3b, Slco3a1, Mgat3, Pgd, Got2, Nrp1, Kcnb1, Cyp26b1, Tex261, Ldha, Itpkb, Or10j2, Rtn4rl1, Pnrc1, Mcu, Ca8, Ncor2, Myo5a, P4hb, Cplx2, Tada2b, Slc9a1, Gpd1, Zswim1,
Gsto1, Bcr, Apba1, Oaz2, Parm1, Chit1, Acp3, Itpr3, S1pr3, Or10b1, Kcnn2, Col17a1, Arrb1, Fndc3b, Ceacam1, Vsnl1, Tgm2, Fetub, Sdc1, Unc13c, Pex5l, Tspyl4, Lgi2, Rbl1, Papln,
Nucb1, Or6ae1, Aacs, Sipa1l1, Pitpnc1, Slc22a20, Arhgap44, Zfp106, Ahcyl2, Eps8, Pkp1, Or51r1, Fbxo10, Aldoa, Me1, Net1, Gorasp2, Smurf1, Npas2, Gltp, Egln1, Rab27a, Ddah1, Myo10, Acsf2,
Galnt4, Arfgef2, Hyou1, Specc1, Srp68, Myo1c, Ttbk1, Ilrun, Fads2b, Hs2st1, Gm2541, Myo18a, Chga, Or55b4, Dcdc2a, Uck2, Bcam, Gm11992, Fbln2, Plet1, Pcdh9, Atp1b1, Serinc3, Efr3b, Irf2bp1

Down-regulated or lower (250):
GM21750, Lrp13, Dcpp1, Ubxn11, Il11ra1, Atxn2l, Mlxipl, Cd300a, RP23-120M17.1, Trpm5, Cep72, Cabp4, Or1e16, Dnai3, 4933427I04Rik, Tsga10, Macrod1, Trim34a, Or4k40, Or4p8, Gm17893, Fgd4, Tsnaxip1, Dalrd3, Dock3,
Cntnap4, Gm37515, Kcnc3, Gm37102, Lrrc51, Il33, Carmil3, Kcnu1, Zfp711, Dcn, Cfap70, Tagln, Cyp4f13, Mlf1, Macc1, Nyx, Csrp2, Gm9978, Trank1, Fmo1, Gm15712, Gm15568, Tenm1, Cfap46, Itga2b,
Gm14756, Stard9, Ccdc150, Slfn8, Cfap65, Mx1, Zfp811, RP23-313J14.7, Celf3, Il18, Scd3, Traf5, Igsf9, Kcnt1, Moxd1, 4933424G06Rik, Scml2, 9430025C20Rik, Gulp1, Sfi1, Plekhd1, Irag2, Cacna1e, Gm42669, Zfp40,
Tbp, Dcpp2, Cspg5, Fam229b, AU041133, Rbis, Adgrb3, AU021092, Lca5l, Zfp133-ps, B3gat1, Ly86, Npas4, Stk17b, Nlrp2, Trim12a, Rsrp1, Kcnh7, Kcnb2, Scgb3a1, Potefam3a, Rtel1, Catspere2, B3galt2, Gm16485,
Aqp10-ps, Ca11, Epyc, Mdh1b, Ccdc17, Pdzd7, Gpc2, St8sia4, Dennd1c, Ecrg4, Iqch, Gpr137c, Arhgap33, Shfl, 5730480H06Rik, Sspo, Lmtk3, Or7e174, Ppp4r1l-ps, Begain, Gm17082, Spata1, Zfp81, Erv3, Ano4,
Lypd2, Tnfsf18, Ooep, Or5an1b, Or10w1, Haus8, Chia1, Ccdc18, Rgr, Mecp2, GM21897, Fgf20, Wdr17, Coro6, Ppox, Ms4a7, Slfn9, D3Ertd751e, Map3k15, Ralgps1, Or12j4, Trhde, Ankrd24, Khdrbs2, Tspan6,
Lyg2, Tdrd12, Hypk, Gm7162, Riiad1, Zmat1, Ccdc171, Or5an9, Dydc1, Plppr3, Gm13722, Gm15697, Rgs11, Mybl1, Or5p1, RP23-281F13.1, Teddm3, Gm9727, Tac4, Or4p22, Anapc10, Btaf1, Fam135a, Dpp4, Rimklb,
A330044P14RIK, Acap1, Arhgap4, Cntnap1, 9930111J21Rik2, Efcab10, Hectd2, Dpp10, Kmt5c, Nphs1, Gpr61, Or4f47, Or4b13, Vwa5b2, P2rx2, 1700024G13Rik, Atp8b4, Or14p1, Gm5141, Rasa4, Scgb1c1, Chtf18, Or6c202, Zfp583, Tpm4,
Josd2, Or4p20, Ly6h, Tyrobp, Mmp12, Zfta, Rpgr, Cdhr18, Gm5148, Shisa7, Ccdc146, Or6c201, Zfp984, RP23-417L14.6, 4930526A20Rik, Duxbl1, Vstm2a, Stap1, Dok6, Or4k42, Ddx60, Cchcr1, Nfasc, Or12k7, Zfp945,
AC132444.6, Mical2, Lcp2, Rnf32, Slc4a3, Zfand1, Mylk2, Ttll10, Saxo2, Krt72, Gm43960, Kcnh8, Gkn3, Sypl2, Rhpn1, Trim46, Eno3, H2-M6-ps, Meis3, Gm17132, Agrn, Robo3, Ptprn, Ube2u, Rnf112

Gene set: Sequence Accurately Predict Mecp2 GSE71126 1
Study: GSE71126
